Gene set: CPC020 VCAP 24H-trichostatin a-10.0
Species: Homo sapiens
Database: Enrichr library LINCS L1000 Chem Pert
Set type: genes differentially expressed after treatment with a drug or compound
Resource: https://clue.io/

Up-regulated or higher (149):
- CRH (corticotropin releasing hormone)
- TGFBR2 (transforming growth factor beta receptor 2)
- NPAS2 (neuronal PAS domain protein 2)
- IPO9 (importin 9)
- NRXN2 (neurexin 2)
- CXCL3 (C-X-C motif chemokine ligand 3)
- CDC14B (cell division cycle 14B)
- LAMA3 (laminin subunit alpha 3)
- CCNA1 (cyclin A1)
- COPS7B (COP9 signalosome subunit 7B)
- AK1 (adenylate kinase 1)
- COL1A1 (collagen type I alpha 1 chain)
- ASB4 (ankyrin repeat and SOCS box containing 4)
- ARHGEF18 (Rho/Rac guanine nucleotide exchange factor 18)
- BTD (biotinidase)
- SLCO5A1 (solute carrier organic anion transporter family member 5A1)
- ARF3 (ARF GTPase 3)
- EPB41L1 (erythrocyte membrane protein band 4.1 like 1)
- ATP2B1 (ATPase plasma membrane Ca2+ transporting 1)
- DNAJB4 (DnaJ heat shock protein family (Hsp40) member B4)
- MACO1 (macoilin 1)
- CALU (calumenin)
- HIGD1B (HIG1 hypoxia inducible domain family member 1B)
- CALCRL (calcitonin receptor like receptor)
- TMEM97 (transmembrane protein 97)
- MARS1 (methionyl-tRNA synthetase 1)
- RAB3GAP2 (RAB3 GTPase activating non-catalytic protein subunit 2)
- NSUN5 (NOP2/Sun RNA methyltransferase 5)
- FCGR2C (Fc gamma receptor IIc (gene/pseudogene))
- GTF2E2 (general transcription factor IIE subunit 2)
- XPNPEP2 (X-prolyl aminopeptidase 2)
- BMP15 (bone morphogenetic protein 15)
- BEST2 (bestrophin 2)
- EPHA3 (EPH receptor A3)
- NOTCH1 (notch receptor 1)
- HSPH1 (heat shock protein family H (Hsp110) member 1)
- CHD5 (chromodomain helicase DNA binding protein 5)
- AKAP9 (A-kinase anchoring protein 9)
- BAP1 (BRCA1 associated deubiquitinase 1)
- HDC (histidine decarboxylase)
- IL16 (interleukin 16)
- CFH (complement factor H)
- EPS8L1 (EPS8 signaling adaptor L1)
- GDF10 (growth differentiation factor 10)
- APIP (APAF1 interacting protein)
- PLPBP (pyridoxal phosphate binding protein)
- ETF1 (eukaryotic translation termination factor 1)
- SLC17A7 (solute carrier family 17 member 7)
- EI24 (EI24 autophagy associated transmembrane protein)
- GRK6 (G protein-coupled receptor kinase 6)
- MFF (mitochondrial fission factor)
- BZW1 (basic leucine zipper and W2 domains 1)
- ATRX (ATRX chromatin remodeler)
- PNLIPRP2 (pancreatic lipase related protein 2 (gene/pseudogene))
- GHR (growth hormone receptor)
- APLP1 (amyloid beta precursor like protein 1)
- PRKCQ (protein kinase C theta)
- FAM234B (family with sequence similarity 234 member B)
- AURKA (aurora kinase A)
- C1QA (complement C1q A chain)
- ADH5 (alcohol dehydrogenase 5 (class III), chi polypeptide)
- ATG9A (autophagy related 9A)
- ZNF516 (zinc finger protein 516)
- HLA-DRA (major histocompatibility complex, class II, DR alpha)
- LSM14A (LSM14A mRNA processing body assembly factor)
- MEAK7 (MTOR associated protein MEAK7)
- TCP11L1 (t-complex 11 like 1)
- NPBWR2 (neuropeptides B and W receptor 2)
- EDDM3B (epididymal protein 3B)
- ADRA1A (adrenoceptor alpha 1A)
- WASHC3 (WASH complex subunit 3)
- COPZ1 (coat protein complex I subunit zeta 1)
- ITGB3 (integrin subunit beta 3)
- DNAH6 (dynein axonemal heavy chain 6)
- LAP3 (leucine aminopeptidase 3)
- APLNR (apelin receptor)
- DAG1 (dystroglycan 1)
- FBXO9 (F-box protein 9)
- CDK10 (cyclin dependent kinase 10)
- NFIB (nuclear factor I B)
- ABCA5 (ATP binding cassette subfamily A member 5)
- ENPP1 (ectonucleotide pyrophosphatase/phosphodiesterase 1)
- ABCA6 (ATP binding cassette subfamily A member 6)
- DST (dystonin)
- DHRS12 (dehydrogenase/reductase 12)
- APMAP (adipocyte plasma membrane associated protein)
- EIF2D (eukaryotic translation initiation factor 2D)
- IQCH (IQ motif containing H)
- ZNF586 (zinc finger protein 586)
- NUSAP1 (nucleolar and spindle associated protein 1)
- C6orf62 (chromosome 6 open reading frame 62)
- GSTA3 (glutathione S-transferase alpha 3)
- EPS8 (EGFR pathway substrate 8, signaling adaptor)
- WWC2 (WW and C2 domain containing 2)
- ALOX5AP (arachidonate 5-lipoxygenase activating protein)
- DHX8 (DEAH-box helicase 8)
- FOXC2 (forkhead box C2)
- PPIL2 (peptidylprolyl isomerase like 2)
- TIMP2 (TIMP metallopeptidase inhibitor 2)
- ACAA2 (acetyl-CoA acyltransferase 2)
- DICER1 (dicer 1, ribonuclease III)
- ANGPTL2 (angiopoietin like 2)
- NR2F6 (nuclear receptor subfamily 2 group F member 6)
- GADD45A (growth arrest and DNA damage inducible alpha)
- IL13RA1 (interleukin 13 receptor subunit alpha 1)
- DNMT3L (DNA methyltransferase 3 like)
- SLC2A6 (solute carrier family 2 member 6)
- ARHGDIA (Rho GDP dissociation inhibitor alpha)
- PNKP (polynucleotide kinase 3'-phosphatase)
- GPD2 (glycerol-3-phosphate dehydrogenase 2)
- PMPCA (peptidase, mitochondrial processing subunit alpha)
- NEU2 (neuraminidase 2)
- SYTL2 (synaptotagmin like 2)
- SPAG7 (sperm associated antigen 7)
- AGPAT4 (1-acylglycerol-3-phosphate O-acyltransferase 4)
- MRPL33 (mitochondrial ribosomal protein L33)
- TMEM230 (transmembrane protein 230)
- KATNA1 (katanin catalytic subunit A1)
- MAP3K4 (mitogen-activated protein kinase kinase kinase 4)
- PTK2B (protein tyrosine kinase 2 beta)
- GNAQ (G protein subunit alpha q)
- ST3GAL6 (ST3 beta-galactoside alpha-2,3-sialyltransferase 6)
- DCTD (dCMP deaminase)
- NPY (neuropeptide Y)
- PIGH (phosphatidylinositol glycan anchor biosynthesis class H)
- AKR1C2 (aldo-keto reductase family 1 member C2)
- DPM3 (dolichyl-phosphate mannosyltransferase subunit 3, regulatory)
- ADAM17 (ADAM metallopeptidase domain 17)
- ACRV1 (acrosomal vesicle protein 1)
- ATP6V0E1 (ATPase H+ transporting V0 subunit e1)
- AASS (aminoadipate-semialdehyde synthase)
- MELK (maternal embryonic leucine zipper kinase)
- LIG3 (DNA ligase 3)
- DYRK1B (dual specificity tyrosine phosphorylation regulated kinase 1B)
- GNAI3 (G protein subunit alpha i3)
- CTSS (cathepsin S)
- APOE (apolipoprotein E)
- ACAT2 (acetyl-CoA acetyltransferase 2)
- C11orf71 (chromosome 11 open reading frame 71)
- MIS18A (MIS18 kinetochore protein A)
- VWA7 (von Willebrand factor A domain containing 7)
- PRY (PTPN13 like Y-linked)
- KIF18B (kinesin family member 18B)
- ANP32A (acidic nuclear phosphoprotein 32 family member A)
- ACAD8 (acyl-CoA dehydrogenase family member 8)
- NSUN6 (NOP2/Sun RNA methyltransferase 6)
- PPP6R1 (protein phosphatase 6 regulatory subunit 1)
- AKR1C3 (aldo-keto reductase family 1 member C3)
- C1QB (complement C1q B chain)

Down-regulated or lower (228):
GYS1, CSNK1G1, NTRK2, ASGR1, ATP9A, CCDC93, DUSP4, CAPN1, VPS72, HILPDA, DDX43, AKR1C1, CXCR1, CLINT1, CRHR2, CIRSR, GNAS, FN1, APOBEC3A, SIKE1, ING1, KCNJ14, ASB1, RIDA, DOK2,
GDI2, FN3K, CNPY2, ACVR1, CRISP3, FBLN2, BIN1, RRN3P1, KNG1, ITGA4, ART3, NR2C2, FANCI, ACTR2, DHTKD1, KARS1, GLOD4, LINC01565, ACTR5, SH2D3A, CDV3, ALDOA, INTS3, CROCC, ATP2C1,
GABRR2, NUP93, GRK3, ADGRA2, ACTL8, HSD17B12, EIF3G, EAF2, NOSIP, GPATCH3, CACNG2, AGK, ENC1, FBXO11, FERMT2, BLNK, HLA-DMA, NIPSNAP1, FOXM1, OXCT1, DSCC1, SMNDC1, MNAT1, RFX5, DENR,
ELF4, KRT8P12, ZNF839, RECK, CAMK2B, NIBAN1, ARB2A, FAM13A, ATP8B2, NUP210, ASGR2, APOBEC3B, ZMYM2, KCNJ13, NR2E1, DKFZP434A062, CD84, CDKN1C, BABAM2, ARL4A, B3GALT1, FGFR2, JPT2, POLR1HASP, PIK3C2B,
P2RY13, ATP4B, G6PC2, ADCY1, ARHGEF7, ZPBP, CLCA1, SNTB2, AURKA, GNG5, DIAPH1, TMA16, COA1, ZNHIT6, CHIC2, INF2, TRAPPC6A, CENPC, HR44, ARHGAP32, DOK4, HESX1, ADD3, C2CD2, CSGALNACT2,
APOC4, LYRM1, ALDH3B1, APOO, ZC2HC1C, MYBL2, CDHR5, EPRS1, FBN1, HNRNPL, ULK2, EPB41L2, BAD, BTN3A1, CTNND1, LILRB3, CAPRIN1, GPR161, KNL1, BAMBI, GAR1, ARL4C, ANKRD36BP2, FBXW4P1, SHB,
ELAVL2, BAZ2A, ARHGEF12, STC1, AKT1, CYP1A2, EFNA4, STXBP1, AKAP9, PIGK, TRPV6, ACSL5, BBC3, HEG1, MTFR1, ATP2A3, BCAT1, CADM4, CYP2A7P1, AMD1, CAPNS1, AKR7A3, FAM184A, CLTB, DFFB,
GPR135, AGRN, CNOT6, MSH6, CAMK2G, RACK1, HADH, CALY, EFCAB14, EED, CRIPT, FMR1, CCL17, ACSBG1, COL5A1, CYP1A1, PAFAH1B1, ETS2, EIF1, SLC25A46, CDKN2D, ATP7A, CR2, CDC45, ANXA2P3,
DEGS1, HDLBP, CLSPN, ADGRE5, YJU2, CASP6, BCS1L, AZI2, MYL9, ADGRE3, DCAF7, STAT5B, CYB5B, MMP2, TIMM17B, MAPKAPK2, TATDN2, CLEC1B, CCNL2, CDKN1A, ARF1, CPSF7, ETHE1, BLOC1S1, HMG20B,
MOG, TOP2A, ABI2
